Gene list: CPC017 HEPG2 6H-wr 216174-10.0
Species: Homo sapiens
Database: Enrichr library LINCS L1000 Chem Pert
Set type: genes differentially expressed after treatment with a drug or compound
Resource: https://clue.io/

Up-regulated or higher (78):
- AAK1 (AP2 associated kinase 1)
- ABI2 (abl interactor 2)
- ADD3 (adducin 3)
- ADH5 (alcohol dehydrogenase 5 (class III), chi polypeptide)
- AHSA1 (activator of HSP90 ATPase activity 1)
- AKAP13 (A-kinase anchoring protein 13)
- AMZ2 (archaelysin family metallopeptidase 2)
- ANK1 (ankyrin 1)
- ANXA2P1 (annexin A2 pseudogene 1)
- ANXA2P2 (annexin A2 pseudogene 2)
- AQP1 (aquaporin 1 (Colton blood group))
- ASRGL1 (asparaginase and isoaspartyl peptidase 1)
- ATG4A (autophagy related 4A cysteine peptidase)
- BAP1 (BRCA1 associated deubiquitinase 1)
- BAX (BCL2 associated X, apoptosis regulator)
- BCL6 (BCL6 transcription repressor)
- BNC2 (basonuclin zinc finger protein 2)
- BSPRY (B-box and SPRY domain containing)
- BTG3 (BTG anti-proliferation factor 3)
- C11orf71 (chromosome 11 open reading frame 71)
- C1orf54 (chromosome 1 open reading frame 54)
- C5 (complement C5)
- CASKIN2 (CASK interacting protein 2)
- CBL (Cbl proto-oncogene)
- CCDC81 (coiled-coil domain containing 81)
- CCL25 (C-C motif chemokine ligand 25)
- CCR3 (C-C motif chemokine receptor 3)
- CDH3 (cadherin 3)
- CDHR1 (cadherin related family member 1)
- CPNE6 (copine 6)
- CRBN (cereblon)
- CRYGB (crystallin gamma B)
- CRYGC (crystallin gamma C)
- CYLD (CYLD lysine 63 deubiquitinase)
- DAP (death associated protein)
- DICER1 (dicer 1, ribonuclease III)
- EDEM3 (ER degradation enhancing alpha-mannosidase like protein 3)
- ERAP1 (endoplasmic reticulum aminopeptidase 1)
- ERGIC3 (ERGIC and golgi 3)
- ERLIN1 (ER lipid raft associated 1)
- ETHE1 (ETHE1 persulfide dioxygenase)
- FBXO24 (F-box protein 24)
- FKBP15 (FKBP prolyl isomerase family member 15)
- GRIN1 (glutamate ionotropic receptor NMDA type subunit 1)
- GUCY1B1 (guanylate cyclase 1 soluble subunit beta 1)
- GUCY1B2 (guanylate cyclase 1 soluble subunit beta 2 (pseudogene))
- HADHA (hydroxyacyl-CoA dehydrogenase trifunctional multienzyme complex subunit alpha)
- HEG1 (heart development protein with EGF like domains 1)
- HSD17B11 (hydroxysteroid 17-beta dehydrogenase 11)
- HSP90B1 (heat shock protein 90 beta family member 1)
- HSPH1 (heat shock protein family H (Hsp110) member 1)
- IGHM (immunoglobulin heavy constant mu)
- IKBKE (inhibitor of nuclear factor kappa B kinase subunit epsilon)
- IL17RC (interleukin 17 receptor C)
- ISOC1 (isochorismatase domain containing 1)
- JPT2 (Jupiter microtubule associated homolog 2)
- KIF15 (kinesin family member 15)
- KIF5C (kinesin family member 5C)
- LOXL1 (lysyl oxidase like 1)
- MAIP1 (matrix AAA peptidase interacting protein 1)
- MAP2K4 (mitogen-activated protein kinase kinase 4)
- MAPKAPK5-AS1 (MAPKAPK5 antisense RNA 1)
- MELK (maternal embryonic leucine zipper kinase)
- MVB12B (multivesicular body subunit 12B)
- NREP (neuronal regeneration related protein)
- PHGDH (phosphoglycerate dehydrogenase)
- PMM2 (phosphomannomutase 2)
- PTK2B (protein tyrosine kinase 2 beta)
- RASGRP2 (RAS guanyl releasing protein 2)
- RITA1 (RBPJ interacting and tubulin associated 1)
- SMC1A (structural maintenance of chromosomes 1A)
- STIMATE (STIM activating enhancer)
- SYNGR3 (synaptogyrin 3)
- THY1 (Thy-1 cell surface antigen)
- TRAPPC11 (trafficking protein particle complex subunit 11)
- USP14 (ubiquitin specific peptidase 14)
- ZPBP (zona pellucida binding protein)
- ZRSR2 (zinc finger CCCH-type, RNA binding motif and serine/arginine rich 2)

Down-regulated or lower (49):
HUWE1, BICD1, IGFALS, RADX, NRSN2, PIK3R4, BBIP1, BCL7A, CR2, FPGS, ADAMTS8, CLIC1, EPS15, COPB2, ATG3, BMP7, CTTN, PDE4DIP, IGF2R, DPYSL4, EBP, ARPP19, CARMIL1, ITCH, HBB,
ARID1A, HNRNPL, EIF5A, AFF1, CGRRF1, GTF2E2, NUP188, CACNA1I, CPSF7, EPS8L2, ATP6V0A2, PSMB1, ASPH, CLEC7A, ARHGAP33, CLCNKB, ATP5PO, ADK, CASK, RENBP, TMEM161A, CACNB1, DPT, HTT
